Set: Allergic Rhinitis TH2 cells (Blood PMBC) GSE75011
Species: Homo sapiens
Database: Enrichr library RNA-Seq Disease Gene and Drug Signatures from GEO
Study: GSE75011
Set type: genes differentially expressed between conditions of a GEO RNA-seq study
Resource: http://www.ncbi.nlm.nih.gov/geo/

Up-regulated or higher (495):
DAZAP2, ELF1, RP11-572P18, XRN1, SMG1, ARID4B, LMBRD1, RSL24D1, OSBPL8, FUS, XRCC6, PTPRCAP, DPYD, PDCD4, RAN, SLC44A2, MORF4L1, KRT1, SFT2D2, CLINT1, OPHN1, SLTM, SOD2, MAN2A1, RPL6,
EIF1B, EIF1, MDM2, HAPSTR1, NLRC5, BAZ2A, RPS12, RBBP4, LY9, HSP90B1, BTF3, CDS2, DOCK10, GORASP2, PARP8, SERBP1, PIM2, THUMPD1, RPL10A, HLA-E, STAT1, ARHGAP15, EIF5A, RGPD5, LNPEP,
NCKAP1L, ARAP2, ISCA1, DDX3X, PRPF38B, LONP2, NACA, BLOC1S6, CNTRL, PRELID3B, AKIRIN1, TCERG1, MRFAP1L1, ANKRD36C, SPCS3, HNRNPD, RNF213, EIF4G2, PSMA2, PMPCB, PNISR, GOLGA7, PRMT2, ZC3HAV1, PHC3,
RPL34, SKP1, ZNF24, HSPA9, USP16, RPS26, LPAR6, WAC, SLC30A1, PTGER2, PTP4A2, PUM1, HSPA5, AKAP9, RP11-217O12, RPL10, TSPYL1, EIF5, CLK1, RPS19, SEC31A, HNRNPK, RBM25, LPP, ACTR3,
LPIN1, SERINC3, SFPQ, SORL1, B2M, TMED2, ATF4, ITGAL, DNAJB14, HM13, CSDE1, SMG1P3, PPP4R3A, PARP14, TERF2IP, SCAF11, RBM39, RIPOR2, YWHAZ, PSMA1, SREK1, TAP1, VPS13B, RAP1A, YY1,
NR3C1, ARPC3, FBXO7, ZNF292, HNRNPA1, ATP6AP2, CTNNB1, CNOT7, SECISBP2, XRCC5, SELPLG, GCC2, SUMO1, NOP58, AC004057, MYC, PPP1CC, TNFAIP8, GBP1, JUN, H3-3A, TXNIP, TRPM7, SURF4, SLC38A1,
ZNF644, ARF1, TRAC, GTF3A, CD28, RESF1, GOLGA4, GRSF1, PRKACB, STAT4, WAPL, WIPF1, STAG2, UBE2N, GLRX, DR1, CSNK1A1, SAP18, SARAF, RBL2, TUT4, PDXDC1, PAIP2, DDX39B, TNRC6B,
RSF1, SRP9, SUMO2, ATRX, EIF4A2, FTO, MORC4, M6PR, TMEM63A, PA2G4, JAK3, MTRNR2L1, KPNB1, ATP9B, CASP8, RPS27, XRN2, BNIP2, CHD1, STOM, OFD1, APOL6, GABARAPL2, LBR, KMT2C,
WSB1, ATP6V1G1, CNBP, CALM1, EIF2AK2, GBP5, RO60, MTRNR2L8, HELB, CAPZA2, PAG1, TC2N, COXFA4, FYB1, PPHLN1, CPNE3, C9orf78, TMBIM4, SAFB, TPM3, IRF9, PNN, AFF4, ATM, EWSR1,
CD53, SFXN1, CELF1, NPM1, NFKBIZ, SF1, STYX, DEGS1, EPS15, FTL, TRAM1, HNRNPDL, TRA2A, PARP15, RPL23, RICTOR, LDHB, ETNK1, TPT1, SP100, RAP1B, U2SURP, CAMK4, RANBP2, SEC61A1,
RPL23A, RPL3, CBX5, TIFA, CCNL1, CAND1, RBM5, TRAF3IP3, SAR1A, GPRIN3, KLRG1, GIMAP4, CD6, CD96, RC3H1, TRA2B, MT1E, MT1X, CHURC1, POLR2B, AP000769, WTAP, MOB1A, HSPA8, CLEC2D,
ARID4A, HNRNPA2B1, HBP1, NKTR, CAMLG, STARD7, PARP9, USP3, RIF1, MFNG, PPP1R2, TCEA1, RPS20, TGOLN2, ZNF207, RCAN3, ARL6IP1, IL6ST, RPS7, ITM2B, EIF3A, ARL6IP5, SP110, GIMAP7, MATR3,
TOMM20, NPIPB5, SMCHD1, TBC1D15, MTRNR2L6, RPS15A, IRF1, PTPRC, DDX17, FUBP1, PLAC8, RPL39, RPS2P5, SEC24B, EFCAB14, ROCK1, SRSF5, C11orf58, PELI1, SRSF4, ACAP2, CYFIP2, RASA2, MIS18BP1, RPS3A,
CFLAR, USP8, TRAT1, HYCC2, DNAJC7, MIPOL1, LATS1, SBNO1, CNOT2, CS, CRBN, NEDD4, RPS27A, BCLAF1, ERAP2, USP15, EPC1, RPL27, UTRN, RPAP2, SON, HSP90AB1, GIMAP5, SSR1, RPL9P8,
PRKDC, SELL, ILF3, UHMK1, YME1L1, TMPO, RSBN1, SUB1, PPP4R3B, NCOR1, RPS6KA5, ZMYM2, GABARAP, DDHD1, HSP90AA1, GBP4, POLR2J3, CDC42, CELF2, TTC3, CD47, TMEM106B, FOSB, FOXN3, PYHIN1,
BRWD1, RPL5, THOC2, UBXN4, PRRC2C, SAT1, DDX5, MDM4, PCF11, TOX4, MAP3K1, DDX6, SDHA, XAF1, NUCLEOLIN, NOPCHAP1, RPS6, SYPL1, HNRNPH1, SERINC1, SEC22B, SLFN5, NEMF, RPL4, ANK3,
CBX3, PTGES3, ANKRD12, ADAR, KMT2E, MIER1, RPL13, PRPF40A, YIPF4, IL7R, CD164, DCUN1D1, CREBRF, DHX9, PAPOLA, ARGLU1, H2AZ1, HNRNPH3, RABGAP1L, ZC3H15, ISCU, UBE2L3, UBE4A, INPP5D, ACTR2,
DDX21, STK4, TES, UBE2G1, EVI2B, TAX1BP1, TMX1, HNRNPU, TBL1XR1, MTRNR2L10, RBMX, GNAI3, RPL19, NIPBL, N4BP2L2, ZFAND6, RNF149, PSIP1, IFI16, NSD3, MAX, SLC38A2, OPTN, CHD2, SRRM1,
NONO, UBE2D3, SRSF10, EIF4E, G3BP1, FNBP4, MTRNR2L11, RPS14, ATXN7, YTHDC1, RBM17, INPP4B, TMEM45A, VAPA, ZNF430, KAT7, RPL32, ELP2, PHIP, HNRNPM, SGTB, SYNE2, RPS18, TASOR, MT2A,
MBNL1, ALDOA, ARID1B, DNTTIP2, CDC42SE2, ABI1, UBC, SRSF11, CAPZA1, ADD3, PHF3, HLA-B, JMJD1C, SBDS, PCSK7, RPS25, PCM1, OGT, ORC4, USP9X

Down-regulated or lower (495):
ABHD17A, AC016708, ACTB, ACTG1, ACVR1, ADA, ADSL, AHNAK, AKAP17A, AL928654, ANKRD13A, ANXA2, ANXA5, AQP3, ARF5, ARF6, ARHGAP1, ARHGDIA, ARHGDIB, ARID5A, ARL4A, ARL4C, ARPC1B, ARPC2, ARRB2,
ARRDC2, ARRDC3, ATP2A3, ATP6V0C, B4GALT1, BCL11B, BCL2L11, BCL3, BHLHE40, BIRC2, BIRC3, BRD2, BSG, BTG1, BTG2, BUB3, C16orf54, CALM3, CAPZB, CBFB, CBX6, CCDC69, CCM2, CCND3, CCR4,
CCR6, CCR7, CD2, CD247, CD3D, CD3E, CD40LG, CD55, CD69, CD74, CD83, CD99, CDKN1A, CFL1, CH507-42P11, CHLSN, CHMP7, CHP1, CHST11, CIRBP, CITED2, CLSTN1, CMPK1, CMTM7, CNN2,
CNOT6L, COPE, COTL1, COX4I1, COX6B1, CREM, CRIP1, CRIP2, CSRNP1, CST7, CTSH, CXCR4, CXCR5, CYBA, DBI, DBNL, DDIT4, DGKZ, DIAPH1, DNAJB1, DNAJB6, DUSP1, DUSP16, DUSP2, DUSP4,
DUSP5, DYNLT1, EEF1A1, EEF1G, EEF2, EEIG1, EHD1, EID1, EIF3C, EIF3F, EIF3L, EIF4A3, EIF4EBP2, EIF6, EMD, EML3, ESYT1, ETS1, EZR, FAM107B, FAM53B, FBXO34, FHIP2A, FKBP5, FKBP8,
FLNA, FMNL1, FNBP1, FOS, FOSL2, FOXO1, FTH1, FURIN, FXYD5, GABPB1, GADD45A, GADD45B, GANAB, GAPDH, GATA3, GATD3, GDI1, GDPD5, GLIPR1, GLUD1, GLUL, GMFG, GNAI2, GNAS, GNB1,
GPCPD1, GPR132, GPX1, GRK6, GYPC, H1-10, H1-3, H3-3B, H4C3, HERPUD1, HIF1A, HLA-A, HLA-C, HLA-DRA, HLA-DRB1, HMGB1, HMGB2, HMGN2, HNRNPUL1, IDI1, IDS, IER2, IFITM1, IFITM2, IL16,
IL21R, IL2RB, IL32, INSIG1, IQGAP2, IRF2BP2, IRF2BPL, ISG15, ISG20, ITGA4, ITGB1, ITGB7, ITK, ITM2A, JMJD6, JUNB, KBTBD2, KHDRBS1, KLF10, KLF11, KLF2, KLF3, KLF6, KLRB1, LCP1,
LDHA, LEPROTL1, LGALS1, LIMD2, LITAF, LMAN2, LMNA, LPAR2, LRRC75A, LRRC8B, LSP1, LTB, LY6E, MACROH2A1, MAF, MAP2K1, MAP3K8, MAP7D1, MARCKSL1, MARVELD2, MCL1, METTL23, MKNK2, MOB3A, MRPL10,
MSN, MT-ATP6, MT-ATP8, MT-CO1, MT-CO2, MT-CO3, MT-CYB, MT-ND1, MT-ND4, MT-ND4L, MT-ND5, MT-ND6, MTATP6P1, MTCO1P12, MTFP1, MTND1P23, MTND4P12, MTRNR2L12, MTRNR2L3, MTSS1, MYH9, MYL12B, MYL6, MYLIP, MYO1F,
NAB1, NAMPT, NDRG1, NFKB1, NFKBIA, NIBAN1, NME1, NME2, NOP53, NR4A1, NR4A2, NSG1, NSMCE3, OAZ1, ODC1, OGDH, ORAI2, OSM, P2RY8, PABPC1, PACS1, PARK7, PBXIP1, PDCD1, PDE4B,
PER1, PFKFB3, PFN1, PGAM1, PGK1, PIK3IP1, PIK3R1, PIK3R5, PIM1, PIM3, PKIA, PKM, PLEC, PLEKHF1, PLK3, PLP2, PNRC1, POLR1D, POLR2A, PPDPF, PPP1CA, PPP1R15A, PPP2R5C, PPP4C, PRDM1,
PRDX6, PREX1, PRKCSH, PRKX, PSAP, PSMB4, PSMB7, PTGER4, PTMA, PTP4A1, PTPN18, PTPRA, PVRIG, R3HDM4, RACK1, RAP2B, RARA, RASGRP2, RASSF2, RASSF3, RBM38, RBMS1, RCSD1, RGCC, RGS1,
RGS16, RGS2, RHOF, RHOG, RHOH, RNASET2, RNF139, RNF187, RNF19A, RNPEPL1, RORA, RP11-231C14, RPL11, RPL13P12, RPL14, RPL17, RPL18, RPL18A, RPL21, RPL26, RPL27A, RPL28, RPL29, RPL31, RPL37,
RPL37A, RPL38, RPL3P2, RPL3P4, RPL3P7, RPL41, RPL7, RPL8, RPL9, RPLP0, RPLP1, RPS10, RPS11, RPS15, RPS16, RPS2, RPS21, RPS23, RPS24, RPS28, RPS3, RPS4X, RPS5, RUNX3, RYBP,
S100A10, S100A11, S100A4, S100A6, S1PR1, S1PR4, SART1, SC5D, SEL1L3, SELENOK, SEMA4D, SERINC5, SESN3, SF3A1, SGK1, SH3BGRL3, SH3TC1, SIAH2, SIRAL2, SKIL, SLA, SLAMF1, SLBP, SLC12A7, SLC16A6,
SLC25A6, SLC2A3, SLC3A2, SLC7A5, SMAD7, SMAP2, SMC4, SNRK, SNRNP70, SNRPE, SNX20, SOCS1, SOCS3, SPOCK2, SRGN, SRP14, SRSF7, STAT5B, STK17A, STK24, STMN1, STUB1, SUN2, SUSD6, SYAP1,
TAGLN2, TATDN3, TBC1D10C, TENT5C, TFDP1, THRAP3, TLE5, TLN1, TLNRD1, TMEM179B, TMEM248, TMSB10, TMSB4X, TMTC3, TNF, TNFAIP3, TNFRSF1B, TNFRSF25, TNFSF8, TNIP1, TOB1, TPI1, TPM4, TPR, TRABD,
TRAPPC1, TRBC1, TRBC2, TRERF1, TRGC2, TSC22D3, TSEN54, TSPAN2, TSPO, TUBA1A, TUBA1B, TUBA4A, TYMP, UBA52, UBB, UBE2V2, UBL3, UCP2, USP10, VAMP2, VIM, VSIR, WBP2, WDR1, WDR89,
XBP1, XPO1, YBX1, YIPF5, YPEL5, YWHAH, YWHAQ, ZC2HC1A, ZC3H12A, ZDHHC12, ZFP36, ZFP36L1, ZNF276, ZNF302, ZNF331, ZNF43, ZNF441, ZNF564, ZNF627, ZNF791
